Organism: Homo sapiens
Source: Enrichr library MCF7 Perturbations from GEO
Set type: genes differentially expressed in MCF7 cells after a perturbation
Resource: http://www.ncbi.nlm.nih.gov/geo/

Up-regulated or higher (261):
ANKRA2 TMEM63B SYBU MGARP AQP11 SLC16A9 SMIM43 LITAF SLC36A1 RBL2 SEMA4B NEDD4L RNF111 SAMD9 C9orf40 MIR449C SGPL1 ANKIB1 LEPROT NKX2-2 NUDT18 PRR20D VANGL2 PIK3CB TMEM245
LRP1 SLC10A2 HECTD4 SIPA1L2 ARHGEF10 TTPAL NAPEPLD HSPB1 HCP5 RNASEL AMT BHLHE41 CGN FCHO2 OSTM1 SPINK2 NRBP1 GNE MBD6 CROT CLDN23 TCF7L1 HLA-DPA1 MIR30D MYLIP
NDNF ITIH3 SLC40A1 TMSB15A HAND1 CHST7 SH3PXD2A TMEM74B KCTD4 OR7A10 HILPDA ZFYVE26 KIF5C PRRG1 PIP5K1C AGAP2-AS1 LOC645166 NIPAL3 GFI1 TWIST1 ENO2 MT1X HOMER3 SLC25A43 COQ10B
PRUNE1 TMT1A CITED2 PCDH20 NKIRAS1 ZNF521 COQ8A TMEM100 ELOVL5 MICB RECK ULBP2 PGM2L1 PCOLCE2 HYAL3 GLCE CEMIP2 SLC49A4 GRAMD1A SKIDA1 MKRN1 RRAGD ANKRD34B RGMA LMBRD1
RAB22A HOXB8 TCAM1P SLITRK5 ZFYVE21 NETO2 ENPP3 ZBTB4 TRAPPC14 SLC35B2 FOXP1-IT1 ATP6V0E1 MT1A SERPINI1 SIX4 FAM222B BTG3 LACTB2 BRD8 GLRB PAQR9 MT1F TMEM9B ADAMTS9 MTLN
EIF4E2 GLRX EFR3A HAPLN3 BSDC1 TMEM45A ARNT MIR9-3 GOLGA1 LCOR FNDC3B TSHZ1 YPEL3 MT2A VAMP8 MAST3 GCGR C2CD5 ADM MLLT11 CXCR4 ANKRD52 LOC389834 C18orf32 C12orf76
C1orf54 NRN1 PNPLA6 SCARNA14 RAB15 PLS1 SNORA14B GPR137B YPEL1 LAMC1 TEX19 NAGK RHOB MED12 HOXD1 DNAJB9 ANKRD46 PLAU RAB6B FYCO1 CMPK1 UBE2Q2 FAM162A ZNF280B ZHX3
ATOSB ZNF204P GNS SLC46A3 ZNF239 CYP2U1 INA TMEM64 ABHD8 MTMR9 CNTNAP1 RMI2 B3GAT2 USP44 SPTSSA KCTD13 REEP5 SPATA2 ZDHHC18 LRRC70 ATG14 CYB561D1 SNORA40 LINC00294 MAPRE3
PIR GID4 CYP2J2 GFPT1 MESP1 MAP7 INAVA SLC2A12 LHX2 MR1 RAB2B NEFL SYNM CRIPT F8A1 CD55 FOXN4 SOWAHC NR1H2 SLC27A3 SPAG7 EFCAB14 SLC2A14 TMEM127 ADCY9
ABTB1 FBXO2 GCA ARL2 GUCY1A1 MICA CIART SUMF1 ATXN1 HTATIP2 SLC35F1 SRPX WDR26 RAB11FIP5 BCAT2 NYNRIN MAGED4 AGO1 DCAF7 HOXB5 DORIP1 CERCAM SLC30A3 ANG JARID2
RNF149 RAB5B SYTL4 SLC2A3 ADAMTS1 MIR1282 TIGD7 CCDC102A NCEH1 UPK1A KIT

Down-regulated or lower (339):
ZNF296, ARL16, CWC25, SNORD15B, TRIB3, CENPP, XBP1, MRPS25, ZNF35, GPATCH2, THUMPD2, DNAH17, EIF4EBP2, LOC115110, KNCN, TRIM61, SNORD139, MIR1204, RB1CC1, RBM3, DDI2, FBXW9, CEP295, DDX31, CARMIL2,
SNORD46, TAF1D, SRBD1, MRPS34, POLE3, CNTNAP3, IFT27, SNORA4, MRTO4, REEP1, RPAP2, MSL3B, MIR9-1, BYSL, TSPAN17, LSG1, CYB5A, H2AC18, RBM15, HSF2BP, MAGOHB, AEN, TSPY3, ZNF576, POLR1E,
ADM2, ZNF467, EMC1, SNHG4, TRMT61A, SESN2, NIP7, GPATCH4, OGFRL1, TAF7L, TIMM8B, RABEP1, HDHD2, OR52N1, WASH2P, C9orf78, UCHL5, PTBP2, SNORA10, ANKRD1, PAGE4, ZNF426, MOK, GTF2H3, ARL2BP,
MECR, H1-2, DRC4, METTL6, SNORD83B, GTF2H1, RBM33, ZNF256, PMM2, RNY5, FBXO33, ZP3, ID1, MYB, IDI1, TMEM158, PSPH, CELF3, EMC9, C1RL, CLIC4, ORMDL3, ERGIC2, ZSCAN16, SNHG17,
SRRM1, CNTFR-AS1, PRCD, FYTTD1, LANCL2, KCTD9, RHBDD2, C18ORF21, GNL2, SART3, NOB1, MATR3, MIR32, LOC401127, RENBP, HDGFL3, ODAD4, COX11, CLEC4A, CANX, LSMEM1, RPL36, SNHG9, PITPNA, THPO,
ZNF24, C8orf33, CFAP210, GADD45A, H4C15, ZNHIT1, PDCD5, CENPL, PVT1, LCN15, RNF103, PTPN11, TF, PPP1R15A, RPS4Y1, H2AC19, H4C8, DNAJC25, DDX17, LRRC42, SPATA2L, FGFR1OP2, LRRFIP1, CHRNB3, RASSF1,
GUCY1A2, OAF, ZUP1, PIBF1, SLC25A13, NSRP1, VGF, MTCH2, DTL, PRKAB1, DNAI7, SNRNP25, RAB8B, ERC2, SIVA1, NSUN6, SNORD34, SIGLEC14, SMG1P2, SETD4, CFAP69, SLC3A2, H2AC25, ACADM, FAM53C,
PSMC3IP, SH3GLB1, CHUK, RIOK3, METTL22, NPAT, HLA-DRB3, ZNF768, CAMKMT, PPP3R1, SPATA17, H2AC6, DNAAF11, CCDC174, BOLA2, FLYWCH2, H3C11, GPAM, URAD, SLC38A1, GATD1, DDX51, PTPMT1, TRUB2, CEP72,
RBM41, DUS3L, FBXO28, EIF3J, DDB2, SNORD68, ATF5, GARS1, PINX1, FKBP1B, EEA1, PPAN, H4C5, RPS6KB1, DDX18, BMS1P1, GKAP1, RASEF, IQCK, HRK, PHC3, HMGXB3, CEP43, RACGAP1, RUVBL1,
BTG2, SSR1, H4C14, ALDH1L1, BUD31, SNORD25, YARS1, JMJD4, NHLH2, TMEM198, SNAR-A1, PUDP, ZNF34, CGRRF1, PUSL1, AIRIM, ASNS, APOC3, TMEM237, ITCH, ZNF254, TMEM18, PFDN1, NRAV, POLR2E,
KPNA4, EPB41L4A-AS1, BEST1, EIF5B, ALG5, WDR73, ZNG1E, NUBPL, MAP7D1, TAMM41, INSM2, ZNF207, SMYD2, ZNF79, HOXA6, ARL3, XPC, PLK2, ZNF430, PLAGL2, SNHG15, WDR36, TIMM44, ZNHIT2, SNAP25,
SLC7A11, TRAPPC2B, CTH, SCPEP1, SNORA68, DTD1, SCFD1, MCM6, PRKAR2A, CNOT10, IMPA2, GTF2A2, SLC1A4, CYSRT1, FUOM, LRP5L, LRMDA, MIR521-2, GALR2, RNF25, POMZP3, BCLAF1, PAK1IP1, DUSP8, H2BC11,
GLOD4, TATDN1, DHX33, ZNF420, PRR4, GOLGA4, SERPINE2, GNGT1, ORC1, CDK11A, ZFAND1, MIR596, OVGP1, DUSP16, R3HDM1, SCRN1, LINC01451, TMEM47, RIPK2, CYCS, POLR3C, PEAK1, RRN3, TCP10L, EIF4H,
LINC00938, GPR150, CCNL1, MEPCE, RUNDC3A, SNORD55, SNORD36A, SNORA24, PRPF40A, SNHG12, TFCP2, OR2Y1, SPATA18, INHBE

Gene list: transfectionwithPontinshRNA GSE27813 mcf7:316
Study: GSE27813
